Perturbed factor: CDC5L (DataSet_04_074)
Species: Homo sapiens
Database: KnockTF
Method: differential expression after knockdown or knockout of a transcription factor or cofactor; direction is not given

Most changed genes, in the source's order (500):
PYROXD2, ACSM2B, IL33, EBI3, SDC2, XIRP1, GABRR1, RGMB, EGR2, FIBCD1, SLC22A1, HAL, LPP, CCL2, KCNMB4, MARVELD3, NPAS2, CD34, NECAB2, PRODH, ITK, ANKRD30A, KNDC1, MRO, ZNF781,
ABCC3, PPP1R3A, TREM1, CIMAP1D, SPMIP6, ETNK2, GRIP2, EFCAB5, SLC8A2, RAI2, LRRTM2, RUNDC3A, IRF4, ENTPD8, PSORS1C1, VIPR1, ABCC6P1, SCN4A, MLC1, BAIAP2L2, CABP1, CCL3L3, PGPEP1L, CCR7, CCNP,
GNAT2, CAGE1, CFI, ARHGEF37, SUGT1P3, ARC, ATP6V1C2, PRR5-ARHGAP8, ATP6V0A4, ACE2, DMRTC2, ZP1, ZIC1, ZNF804A, ADAMTSL1, OR13A1, SERPINB2, DCN, CATSPERB, ADAM20, ANK2, TNFAIP6, SH3RF1, C16orf86, CALCRL,
SEMA6A, MYO3A, LILRB5, DOCK10, SPTBN5, DDIT4L, SLC5A12, LGI2, LCN12, SYCP1, MYCT1, MAP1LC3C, PRSS22, PLXNA4, KCNIP3, RGS4, KLF12, CRB1, COL8A2, PODN, VGLL3, C10orf55, LOC338963, LOC100129935, CCL3,
DPYS, HAS1, PLSCR2, ANGPTL6, H2BC3, CCDC110, PHOSPHO1, C11orf16, SFTPA2, SLC23A1, ARX, MCOLN3, COL5A3, GPR50, HSD11B1, OR7C1, GNGT1, WDFY4, EPHB2, TRPM1, MALL, CNTN4, FGF18, OPN1MW2, ROBO1,
ZNF843, NPB, SATL1, MYT1, ATL1, UGT2B11, EVPLL, MGC16275, CGB1, LEMD1, RND3, DHRS9, TMEM105, ANO1, SIPA1L2, CD160, DUOXA2, C8orf74, ZNF829, ZSCAN5B, FAM177B, IRGM, GTF2A1L, LRIG1, IGLON5,
LTF, ADCY2, DPYSL3, NT5E, KRT9, MPZL2, KCTD19, MIR130B, COL6A2, TMCC3, EYA1, SIGLEC5, APC2, CRHR1, BMP4, GATA4, F13B, GALNT13, ILDR1, FXYD4, SLC5A10, XIRP2, RANBP3L, KLHL30, IRS1,
TMEM151B, EPHB3, GPR19, DNAJB13, TMEM229B, DLL1, C17orf107, H3C6, SAMD13, FCN3, PPP3CA-DT, CRLF1, SPMAP2, SHANK1, LOC284788, CTNNA2, IL7, RNF144B, SLC22A14, KCND2, GARIN5A, CROCCP3, COBL, ARAP2, MCF2L,
TMPRSS11B, ADAT3, CHRNA2, AGBL2, SSPOP, DNAH6, CPAMD8, GPR183, CD4, RSPH6A, GALNTL5, F3, SARDH, PDGFRA, UCN2, ANKRD31, ABTB3, GRHL3, GBP4, DISC1, ZMAT1, KCNJ4, TPSAB1, WFIKKN2, VWA3A,
SATB1, GOLGA8G, PIWIL3, OR51M1, TMEM207, INMT, SLAMF7, ZNF286B, HRH4, SLC26A7, CGN, RIMBP3B, LILRB3, ASB15, CD274, BEGAIN, MUSTN1, KCNK6, SULF2, KIR3DL3, VGF, ATAD3C, DNAAF8, TUBA8, ENPP6,
P2RY11, WNT16, ULBP3, ADCY1, TBC1D16, SERPINE1, INHBE, ARHGEF4, HIVEP2, PHLDA1, POTEF, SYT15, UPK1A, NTS, STRA6, EML5, MDGA1, ACTA2, CT45A1, GDAP1, ABCB5, ANO2, SCML1, ITIH4, SLC9A7,
CEACAM1, NLRC4, CEBPE, MEFV, FCER2, RASAL3, EPHA4, EPX, TMTC1, DMRT1, ASCL1, CELF6, SLC13A5, IDI2, C20orf144, CRIM1, RGPD3, ASB5, NPY1R, GJB7, TRIM72, GPR4, GPR173, SLIT3, GPX3,
ARHGEF33, FER1L6, GAB4, LOC440028, TUBB8, VASN, TULP2, TRNP1, BOLL, FUT3, SPATA6, FXYD1, ZNF382, SMAD9, RASGEF1C, TMPRSS15, MAGEA11, MAML3, SYT1, GPX5, XAF1, TFAP2A, GCNT3, OLFML2B, PDCD1,
FAM180A, ZNF470, POU5F1, ESPNP, NKD2, PCK2, FOS, B9D1, GMFG, IFFO1, FAAH, XG, GSTM5, SIGLEC7, CLDN6, PDE6G, PRR9, C10orf95, MSI1, CLMN, PDZK1IP1, EPHX2, HSPA12A, GFAP, ARHGAP23,
MPO, ALDH3B1, KCNG1, HCK, KLHDC7B, ECE2, CACNA1B, HOXD4, IGFL2, PDE4D, LOXL3, COL2A1, DCST2, H1-1, ALPK3, PTENP1, GALNT3, CRISPLD1, PYY, TNS4, DOCK5, MYL11, CYB5D2, MARCKS, CPNE5,
EDA, LOC100134368, CNGB1, SRPX2, SEC16B, CYP1A1, CRIP1, KCNA6, HGD, EGR1, LTBP2, PLB1, DCAF4L1, GJC2, TSPAN15, WFIKKN1, CACNA2D4, TNMD, SLC15A2, LDB2, MTRNR2L8, ROPN1L, SSH3, FJX1, TPTE2P2,
CCDC144BP, WDR49, UFSP1, PRDM11, RUNX3, VCAN, CLDN18, CDHR2, MYBPC2, NINL, SLC17A9, BRS3, CD79A, TECTA, SLC1A2, GHR, CD2, SACK1C, CPA4, SNAP25, DZIP1, MDFIC, DAB2IP, RNF113B, ADAMTS10,
SLC6A3, IGFBP3, CCNB3, CSGALNACT1, ABI3BP, PDE1C, TRIM74, SH3RF2, SYN2, CACNA1D, DPYSL5, CLSTN2, DCST1, CTLA4, ABLIM2, SLC7A3, AMN, BTNL3, FAM153A, SOX7, PCSK1, UCP3, KCNE1, OR6A2, P2RY4,
KANK3, ZNF658B, PCDHA1, CYS1, GIMAP1, ABCC13, PCDHGA10, GVINP1, FCGBP, NPAT, ARK2C, JMJD7, POLN, SLC13A4, FRG2, FAM53A, LGALS4, CCDC40, DNAJC22, HAVCR1, TCP11, HMGA2, CGREF1, MYO16, DTX3,
AMACR, NRCAM, FXYD6, TSPAN10, DOCK8-AS1, SSTR3, SOX13, SERPINB8, GAP43, TRDN, CCL27, KCNN2, C8G, PROM1, WWC1, TNFRSF11A, SLC24A2, RIMBP3C, PRB3, WWTR1, OR4F21, MS4A6A, SOSTDC1, TLL2, SLC6A12
